Gene list: CRCGN012_HEPG2_24H:P11
Species: Homo sapiens
Database: Harmonizome dataset Carcinogenome Chemical Perturbation Carcinogenicity Signatures
Description: n-(1-naphthyl)ethylenediamine.2hcl 2.5 um perturbation at 24 h in HEPG2 (Carcinogenome)
Set type: small molecule perturbation
Association: gene-small molecule perturbation associations by differential expression of gene following small molecule perturbation
Measurement: gene expression by L1000 assay

Increased expression (19):
- CIAO3 (cytosolic iron-sulfur assembly component 3)
- ABHD6 (abhydrolase domain containing 6, acylglycerol lipase)
- ATP11B (ATPase phospholipid transporting 11B (putative))
- ZNF589 (zinc finger protein 589)
- LOC122526780 (uncharacterized LOC122526780)
- AMDHD2 (amidohydrolase domain containing 2)
- P4HTM (prolyl 4-hydroxylase, transmembrane)
- ALDOC (aldolase, fructose-bisphosphate C)
- DNMT3A (DNA methyltransferase 3 alpha)
- E2F2 (E2F transcription factor 2)
- GRWD1 (glutamate rich WD repeat containing 1)
- GPER1 (G protein-coupled estrogen receptor 1)
- TBXA2R (thromboxane A2 receptor)
- CCNH (cyclin H)
- MBOAT7 (membrane bound acylglycerophosphatidylinositol O-acyltransferase MBOAT7)
- CLPX (caseinolytic mitochondrial matrix peptidase chaperone subunit X)
- BACE2 (beta-secretase 2)
- JADE2 (jade family PHD finger 2)
- MEST (mesoderm specific transcript)

Decreased expression (21):
- CASP7 (caspase 7)
- CCNB2 (cyclin B2)
- RPS5 (ribosomal protein S5)
- CNDP2 (carnosine dipeptidase 2)
- ADI1 (acireductone dioxygenase 1)
- LDHD (lactate dehydrogenase D)
- CASP3 (caspase 3)
- OXA1L (OXA1L mitochondrial inner membrane insertase)
- TM9SF3 (transmembrane 9 superfamily member 3)
- CHMP4B (charged multivesicular body protein 4B)
- FBXL12 (F-box and leucine rich repeat protein 12)
- MVP (major vault protein)
- CDC25B (cell division cycle 25B)
- DHRS7 (dehydrogenase/reductase 7)
- USP6NL (USP6 N-terminal like)
- TOR1A (torsin family 1 member A)
- STAT1 (signal transducer and activator of transcription 1)
- NRIP1 (nuclear receptor interacting protein 1)
- ORMDL2 (ORMDL sphingolipid biosynthesis regulator 2)
- TLCD3A (TLC domain containing 3A)
- PDLIM1 (PDZ and LIM domain 1)
